Organism: Homo sapiens
Source: Enrichr library LINCS L1000 Chem Pert
Set type: genes differentially expressed after treatment with a drug or compound
Resource: https://clue.io/

Up-regulated or higher (114):
EMC7 KIF5C APMAP CARMIL1 CYP2W1 ATP2B1 FGG ACLY CDH3 CDC14B UNC93B1 DRD2 PLXDC1 BAP1 ADH5 BCL10 BNC2 ACTG1 CASP1 CUL5 EAF2 FZD2 ERLIN1 ENPP1 ST3GAL5
GAR1 CRTC3 GRID2 CPA4 SIKE1 PHKB TIPARP DCAF10 MNAT1 PLP1 SLC27A3 DNTTIP2 ERC2 TMEM230 UTP14A COL8A2 SPN CELSR1 ZNF586 SLC22A1 PRKAG2 APOA1 CDHR1 HDGFL3 CRY2
ALMS1 AQP1 XPNPEP2 MSX1 CNOT6 ARFGAP1 CREB1 LRFN4 RNASEH2A ANPEP WDR26 SOX4 CD40 ACOT9 CCL25 ARID1A C2CD5 EIF4B HDC TMCO1 HYMAI RBM15B ATP1A1 APEH CHRNA9
RHO GTPBP1 ARHGAP26 SNCA GAA BEX4 KLHL21 RFX1 UBQLN2 BCKDK AAK1 ANP32A HLA-DRA GRN SMNDC1 HSD17B11 ITGA8 CROCC CDX1 CD244 DTL ASRGL1 PTK2B ADCY2 HEY1
CYB561 C5 MAIP1 CHKB CIB2 ADGRE5 SSTR3 HNF4G RRP8 ADAM10 PLXNA1 CLDN7 STX1A RFC2

Down-regulated or lower (62):
- ABCE1 (ATP binding cassette subfamily E member 1)
- ABL1 (ABL proto-oncogene 1, non-receptor tyrosine kinase)
- ACAA2 (acetyl-CoA acyltransferase 2)
- ACBD3 (acyl-CoA binding domain containing 3)
- ACOX1 (acyl-CoA oxidase 1)
- ADCK2 (aarF domain containing kinase 2)
- AICDA (activation induced cytidine deaminase)
- AJAP1 (adherens junctions associated protein 1)
- APRT (adenine phosphoribosyltransferase)
- ARHGEF17 (Rho guanine nucleotide exchange factor 17)
- ASAP2 (ArfGAP with SH3 domain, ankyrin repeat and PH domain 2)
- BAD (BCL2 associated agonist of cell death)
- CAPN9 (calpain 9)
- CASP6 (caspase 6)
- CCNB1 (cyclin B1)
- CDC16 (cell division cycle 16)
- CDC25B (cell division cycle 25B)
- CDK7 (cyclin dependent kinase 7)
- CFAP45 (cilia and flagella associated protein 45)
- COL4A3 (collagen type IV alpha 3 chain)
- COPB2 (coat protein complex I subunit beta 2)
- CPN2 (carboxypeptidase N subunit 2)
- CRCT1 (cysteine rich C-terminal 1)
- CYP51A1 (cytochrome P450 family 51 subfamily A member 1)
- DDX19A (DEAD-box helicase 19A)
- EHD2 (EH domain containing 2)
- FPGS (folylpolyglutamate synthase)
- FRZB (frizzled related protein)
- GGT1 (gamma-glutamyltransferase 1)
- GPLD1 (glycosylphosphatidylinositol specific phospholipase D1)
- GRM1 (glutamate metabotropic receptor 1)
- IL16 (interleukin 16)
- INPP5D (inositol polyphosphate-5-phosphatase D)
- KBTBD11 (kelch repeat and BTB domain containing 11)
- KNOP1 (lysine rich nucleolar protein 1)
- LAX1 (lymphocyte transmembrane adaptor 1)
- LHCGR (luteinizing hormone/choriogonadotropin receptor)
- LINC01565 (long independently transcribed non-coding RNA 1565)
- MFNG (MFNG O-fucosylpeptide 3-beta-N-acetylglucosaminyltransferase)
- NAXD (NAD(P)HX dehydratase)
- NKAPD1 (NKAP domain containing 1)
- NPHP4 (nephrocystin 4)
- NRIP1 (nuclear receptor interacting protein 1)
- NUP153 (nucleoporin 153)
- OAZ2 (ornithine decarboxylase antizyme 2)
- OLFML2B (olfactomedin like 2B)
- PDE4DIP (phosphodiesterase 4D interacting protein)
- PMAIP1 (phorbol-12-myristate-13-acetate-induced protein 1)
- PPIE (peptidylprolyl isomerase E)
- PPP1R7 (protein phosphatase 1 regulatory subunit 7)
- PPWD1 (peptidylprolyl isomerase domain and WD repeat containing 1)
- PROM1 (prominin 1)
- PRPF18 (pre-mRNA processing factor 18)
- PTPN21 (protein tyrosine phosphatase non-receptor type 21)
- SEC23A (SEC23 homolog A, COPII component)
- TGFB1 (transforming growth factor beta 1)
- TWF2 (twinfilin actin binding protein 2)
- ULK2 (unc-51 like autophagy activating kinase 2)
- WASF3 (WASP family member 3)
- ZNF821 (zinc finger protein 821)
- ZNF83 (zinc finger protein 83)
- ZNF862 (zinc finger protein 862)

Set: CPC006 OV7 6H-BRD-K25737009-40.0
